# PRPF6 (DataSet_04_056)

Organism: Homo sapiens
Source: KnockTF
Method: differential expression after knockdown or knockout of a transcription factor or cofactor; direction is not given

Most changed genes, in the source's order (500):
AP3B2, CSRNP3, LIN28A, MYLK3, CFP, DNMT3L, CXCR2, IPCEF1, SCG3, ADAM8, UNC13A, GRIN1, CHRNB2, MUC5B, PPP1R1A, CHGB, SCARNA16, SLC17A8, EFCAB5, RNASE2, DPYSL5, LRRC36, NOL4, SLC26A3, CRB2,
ANO2, RUNDC3A, PRUNE2, SLFN12, PKD1L1, ATP2C2, SPTB, OSBPL6, NID2, MIAT, NRSN1, CHRNB4, NTNG1, CPA6, LYSMD2, IGFBP1, ADAM23, LZTS1, ARHGAP15, TRPM3, PRR5L, SLIT3, LOC441666, RAB39B, CTRB2,
FBLN2, EYS, TUBA4B, DISP2, LIPE, CHI3L1, SIGLEC14, CCBE1, COL13A1, MTMR8, NAP1L2, LCE1E, MAPK8IP2, GNAO1, LOC100133920, CST1, SELE, VSIG1, ZNF521, LILRA2, HLA-DPA1, COL21A1, ATP1A3, TMEM200A, SH2D3C,
FLT1, PACRG, CRISPLD1, PODNL1, FSIP2, C5AR1, VGF, RAB3C, CAMK2N2, MAPK11, RASGEF1B, CPA5, ADAMTS9, AMHR2, SCN3B, UGT1A1, SYP, ABCA9, TAL1, ENHO, GARIN2, EXD1, USH1G, LCN8, ATP6V1C2,
PDIA2, STMN4, GOLGA6A, NAALADL2, NAT2, FSIP1, PZP, CTSF, FIBCD1, SSBP2, NAP1L3, AKAP14, TNFRSF1B, MCF2L2, HEPH, PLCD4, GFAP, MAF, KANK3, PIK3R3, CPLX1, RASL11B, LGI3, SYNPO2, H1-4,
FHL1, PAGE1, NCAN, ATP8A2, PTPRO, GNA14, ADAMTSL3, WNT9B, CDC20B, ITGBL1, RNASE13, OR2B6, PSORS1C1, ANXA8, LCN15, SPTBN4, MFAP3L, NTN1, NHERF4, MYO1F, GABPB2, TRPM8, SYTL5, KCNJ9, NFASC,
HDX, FSTL5, NPTX1, CPEB1, PSG1, SLC12A3, KRT39, CD19, IFI44L, MYLK2, SEZ6, FOXP2, SLC6A2, CKMT1B, HPX, MAG, ANKRD53, GPR61, SOHLH1, GPR4, FPR3, INSC, CYRIA, PCDHA9, PRSS30P,
HAL, HTN1, PLCB2, ABCA17P, TTTY10, KAAG1, PKIA, HLA-DOA, ELFN1, TECTB, CYP26B1, MADCAM1, CDHR5, CCL20, WDR86, FOS, ADAM28, NAV3, SIDT1, IGSF9B, MCF2, RND2, NR4A3, KIAA0319, PDX1,
FAM86B2, PSD2, TRIM55, GRIN2C, PRICKLE2, SLC22A13, CIMIP2A, MEG3, TPPP3, FAM89A, MED12L, ME3, GNAT2, CD8B, LOX, APOL4, ELMOD1, SATB1, H2BC7, MGAT3, KLHDC7A, TMEM151A, ITGB7, MSMB, PRKAR2B,
SYNPR, DNAAF8, FUT2, ALOXE3, PLD5, NELL2, DNAH10, LOC401242, ALDH8A1, BEX2, IGFBP3, UGT1A6, FAM78B, SLC1A7, PGM5, HYDIN, GGT6, RFTN1, HSPB7, EGR3, COXFA4L2, BACH2, EDN1, EPN3, SLC25A47,
SLC4A1, CACNA1G, NEBL, LAT2, SLC1A1, XG, CD27, TNFRSF11B, PRKCB, FAM153A, OR5B12, SH3RF3, KLHL38, ATP8B5P, XIST, CIMAP1B, BATF, GAST, TPPP2, FCGR2A, FRZB, PRODH, FAM81A, IRAG2, RIPPLY1,
LAMA1, IL15RA, KEL, C1R, HTR3B, TRPV3, ITGA2B, CAPN8, CIITA, FER1L5, PLSCR4, FASLG, PLCE1, PPEF2, FXYD1, LAIR1, SERPINE1, ALOX5, SULT1C5P, MYO1A, NEURL3, APOF, SCN8A, F9, HEY2,
MARVELD1, CIMAP1D, POLR2J2, SNORA22, DUSP6, H2AC18, CASS4, ALLC, SAMD9, CLDN23, IGFN1, JAM2, INA, FREY1, LCN2, FAM151A, EPHX3, MAK, FFAR2, RSAD2, TRPM2, ABCA12, TIMP4, LDB2, OR52N4,
MMP1, PSD, C1orf54, ANGPTL4, NOX3, FGF1, GPR161, GABRR3, TDRD12, CC2D2B, TBX4, LGALS3, AGAP2, PCLO, C1QL4, SHD, CCDC157, MZB1, HOXC10, TMEM232, KRT37, SULT1C2, HLA-DQB1, KIF17, SOCS2,
RAG1, FBLN5, ISM2, CSTA, H2AC13, SFRP1, ESRP1, ITGB8, P2RX1, MYBPH, FGF2, CCNB3, BEND6, SORCS3, EGFLAM, TTC16, BDKRB2, RCAN2, DES, NKPD1, ABCA13, CHRM4, SOX2, LRIT3, MACC1,
RNF133, ELAVL3, SAMD5, KRT40, CEACAM20, PKD1L3, ISM1, FST, CIMAP1C, DPF3, PAGE4, USP50, TUBB1, SSTR3, CAMKV, PCDHAC2, TNFSF14, CPZ, LEFTY2, CYP7B1, GPAM, ELOVL4, PRRG4, LPAL2, CSN2,
FOXP3, NXF3, FAM131C, NKX2-5, ZMYND10, IRF6, PID1, LINGO1, CDK5R2, CCL16, ANKRD13B, DKK1, PEX39, DDX25, CNTN1, DNAI7, FMOD, LRRC56, NSUN7, CCIN, DTX4, CA9, HOXD1, AGXT2, CMPK2,
KRTAP5-9, SPINT2, BSN, TRIM22, SLC6A12, KRT13, LIPH, IYD, SEMA3C, CLEC4M, NR0B2, B3GNT3, BDH1, GSTA2, GPR176, TSHZ2, IMMP1L, ADSS1, CACNA2D2, KCNQ1, ZFHX4, SEZ6L, SNPH, PLA2G4A, DNAI1,
PREX1, RSPH10B, MFSD2A, SATL1, COL25A1, C6orf141, FLJ16779, MAPRE3, MEP1A, EGFL7, SLC26A9, PPM1E, KBTBD8, CAPN11, BCL2A1, BEX1, FRMPD2, TTBK1, LYG2, ASB9, RGS11, WNT5B, SLC8A2, GRIP2, RALBP1,
STAC3, POLR3G, PPFIA4, TMSB4Y, EGLN3, SLCO4A1, RHOH, OLFML3, SLC5A2, SH2D3A, LIMCH1, LAMP3, DLX5, TPTE2, SEC14L4, SYCP3, CXorf58, KSR2, KNDC1, LINC02908, H2BC13, PIM1, NR1I3, PCDH1, DLGAP3
